Organism: Mus musculus (genes given as human orthologs)
Source: ChEA3 benchmark signatures
Content: genes that go down after a single transcription factor is knocked out, knocked down or overexpressed (GEO study)

Genes (327):
PXDN, CLDN7, ARHGDIA, ZYX, TKT, AMOTL2, METTL9, EMB, KRT18, ANXA1, ANXA3, PRDX6, MYO1C, AJUBA, PLIN2, PSME1, RND3, CNBP, F2RL1, H19, GNG3, DUSP6, SPARC, SINHCAF, MYL12A,
RHOB, DDB1, FYRD1, YWHAB, ATIC, PCBP2, GDI2, TUBB6, CNIH1, TUBA1A, PHLDB2, SNRPN, BEX3, CNN3, YWHAZ, CSRP1, PPP2CB, MTHFD2, EIF3B, CD81, CD24, RUVBL1, CLU, IFITM3, SEC61A1,
TAPBP, VIM, SLC27A2, MYL6, CUL4B, POU3F1, DAZAP1, IGFBP3, PLAC8, POLR2M, VCL, FLNA, PYCR2, CLIC4, SH3BGRL, CALD1, NCKAP1, SLC16A3, CAPZB, ST14, RPS23, SRSF9, ID1, FLOT2, PHGDH,
PIM2, PPP2R1A, HMGN5, VCP, ATP1B3, RNF128, GLRX, MARCKSL1, CCN2, EEF2, ATP5MC3, MAP1LC3A, DUSP1, BASP1, UBE2V1, UNC5B, S100A11, PCBP4, YBX3, MTF2, PEG10, LAPTM4A, TSPAN3, MCTS1, CSTB,
GNAI3, SMS, PERP, LDHA, PTMS, LITAF, TBXT, CCNG1, CDC20, NNAT, PPM1G, MTCH1, PLS3, CDH1, ACTR3, CRIP2, SQLE, SFN, GJA1, RCN2, PDIA3, S100A10, CARHSP1, FDPS, SSRP1,
PAWR, CLIC1, PTPRF, B2M, NEFL, ACTN1, DPYSL2, ARPC5, CTTN, SEPTIN11, PFN1, RAB18, RPL38, TDG, RANBP1, GNB1, HK2, LIN28A, SLC25A24, F2R, RAC1, PHLDA3, PTP4A2, LTB, CARD10,
DUSP4, SNRPB, SPTAN1, STT3B, SFMBT2, RBPMS2, PKM, NAP1L1, FAT1, KLHL13, ARF1, JUND, PRDX2, LEFTY1, KRT8, PROM1, HMGB3, ACTG1, LSM3, MYH9, FASN, TCEAL9, PPHLN1, HDGF, GBP2,
TRH, ATP6V0C, CAP1, LMNB1, TMBIM6, GSTO1, EIF4H, BCAM, MARCKS, GNAI2, SNX17, PCBP1, BHLHE40, HMGB1, CBFB, CANX, LRRC59, TMEM47, TAGLN, BAZ1A, PSME2, TJP1, LIMD2, BEND3, CTSL,
IRF1, YWHAH, WNK1, PLP2, PDPN, TPM4, P4HB, DSTN, DDIT4, ATP6V0E1, WDR45B, THBS1, MAGED1, CDC42, RNF44, BCAR1, PIM1, SAT1, CKS1B, CKB, AKAP12, ACTA1, NOTCH3, ADGRL2, GLUD1,
HMGA2, TPM1, KCMF1, USP39, RBBP7, CCT7, GNB2, ARL4C, FEM1B, AHCY, CAPN2, TES, TMSB10, MCM2, CUL7, IGF2BP1, CFL1, TNFRSF12A, CARM1, FABP5, PPP1R18, TMSB4X, DSP, NT5DC2, MDK,
HMGN1, RBMS1, SLC2A1, GNG5, S100A6, FOS, PRTG, NR1I4, SUCLG2, PABPC4, BEX4, CHCHD4, MAPK3, ANXA5, PHLDA1, CITED2, ARID1A, TAX1BP3, CLDN6, HUNK, TPI1, ABRACL, SUCLG1, SNRPG, FKBP9,
CDK2AP1, CCN1, INPPL1, BEX1, SNRNP27, NEDD8, KBTBD2, MSN, RRAS2, ILK, SELENOW, CNN2, MYADM, SP5, REEP5, DDX3X, ADSS2, APELA, SHC1, ACTA2, ENC1, NIBAN2, ANP32B, ITM2C, RAB7A,
KRT19, MYH10, SLC2A3, FKBP1A, ITGA3, ACTN4, DNMT3B, TAF10, UBE2E1, TRIP6, TMEM88, CTNNA1, SPCS1, LPAR6, LAPTM4B, SLC25A4, SHB, CAPNS1, HNRNPU, PLK2, SERPINH1, CALM1, RPN1, HMGCS1, TCEAL8,
LGALS1, PIP4P2

Experiment: MTF2 KD MOUSE GSE16364 CREEDSID GENE 1355 DOWN
